Silenced gene: ZNF669
Species: Homo sapiens
Database: CM4AI KOLF21J CRISPRi Gene Perturbation Atlas, Harmonizome

Up-regulated genes (295):
FAM240A, TCN1, OTUD6A, GPR150, ASH2L, ANKRD33, GRM6, TARM1, H2BC17, FOXQ1, SECTM1, COL19A1, METTL21C, HSD17B13, AMIGO3, TMSB4X, APOBEC4, ZBTB35, ALOX5AP, STAB1, AIRE, CDC26, SCN7A, SOCS3, MPP4,
MTMR11, SLC7A8, TSTD1, ARHGAP36, ISM2, C20orf204, TRABD2B, CLDN16, NANOS1, PLPPR3, MYADML2, CFAP45, EBF2, CCDC183, ADH1C, CCDC188, BLNK, CFAP119, INTS6L, ABCA13, NKAPL, TRPV6, GABRR1, ZNF483, SLC6A4,
GCSAML, TSPAN19, DUSP29, LAMTOR5, P2RX7, HLA-DPA1, CD34, SLC28A1, PABPC1L2B, ITGA2B, PSCA, ABHD1, LTK, ASCL1, CLEC4G, PZP, FSIP1, GSTM5, DAO, ISLR2, ADAMTSL5, FDFT1, CMPK2, CCDC17, C2CD4D,
SLC45A4, TRIM55, TXNRD3, CRHBP, MOS, CACNG2, BDH1, RELB, MUCL3, SAG, DMRT1, PLIN4, ACE2, GPR3, APPL1, SPINK1, APOBR, OR52A5, KIF6, OR2A25, HLA-G, PARP16, PGA4, MFHAS1, LOC124903233,
KCNV1, ANKRD20A1, GIP, RNF222, PMS1, CALR3, RGPD4, CBLIF, LRRD1, NXF2, GALR3, CFAP53, ZMYND12, PCDHB11, RNF141, LRRC10, DCAF12, FAM209A, NOTCH2NLB, SLC35G1, HTR3E, LRRC10B, MAGEC3, KRT81, SLC6A3,
PCDH8, MS4A5, REC114, MEX3A, PIGZ, CIMAP2, TRIM50, KCNG2, NFAM1, TMEM233, A3GALT2, NME8, SERPINB8, LTAP1, PCDHGA12, UGT2B4, MAP6, RNF224, TRPC5OS, OR5A2, NPIPA9, H1-6, TRIM38, AKR1C2, DGCR6,
DLGAP5, ADTRP, PDE6C, KCNK7, DDX43, CASP5, RTL5, TLR8, TTC16, LRRC31, PNLIPRP2, ARL14EPL, HIGD1B, CCDC107, HCRT, PPP2CB, ACKR2, GREP1, NDST4, NEU4, FAM81B, TEX101, XPC, NDUFV1, FRK,
GPR34, PPP1R14C, THRSP, LDLRAD4, SGCA, SHARPIN, OCM, ZAN, ZNF80, TUBA3D, DNAJB13, RGS11, MYH11, PTGDR, HNF4A, SLC5A8, APOBEC3G, GAB3, TEX9, PLA2G5, RBM20, HLF, TMEM100, UBXN10, CARD19,
OCSTAMP, ZCCHC10, WNT4, CSNK2A2IP, IFT27, SPINK8, AHSG, OLIG3, HTR3C, LTB4R, ISLR, PNMA6F, PRKCD, CATSPERD, CTSS, PDZD9, TOMM40, RTL8B, MMGT1, S100Z, SUPT20HL1, GRXCR2, ATOH1, EIF4E1B, SPATA9,
GLYAT, IRAG2, BTNL3, LRRC63, OVOL3, NGB, DEXI, GJB5, C1orf146, LRTM2, C11orf16, SCYL2, PRSS36, LRRC70, PVRIG, LHFPL7, PPP1R36, NCKAP5, KIF21A, MEPE, BCCIP, CPA2, CACNG1, COL4A3, ZNF577,
IKZF3, IQCN, CWH43, FOSB, CYB5A, ITGA11, PAPPA2, VSTM1, CYP2F1, EXOC1, ASTL, SPDYE9, PTH1R, ALG14, GDF6, PCDHB13, TIGIT, RGPD1, SCGB1A1, PLB1, ANGPTL8, TNFRSF18, SPMAP2L, DLK1, GPR18,
SLC15A5, RIMBP2, PHOSPHO1, SMIM22, KLRF1, CYP2D6, SNX10, RHEX, ATP13A5, ALG10B, RHOJ, OR10A6, CFAP65, CYP4Z1, CYP26B1, MSX2, SPMIP4, ODF1, DRG1, FMO3
